Organism: Homo sapiens
Source: Harmonizome dataset LINCS L1000 CMAP Chemical Perturbation Consensus Signatures
Set type: small molecule perturbation
Association: gene-small molecule associations by differential expression of gene following small molecule perturbation
Measurement: gene expression by L1000 assay

Increased expression (205):
KLK7, DHCR24, UBE2J1, CCKBR, IL37, SLAMF7, TNNT2, TAF4B, MZB1, PRMT2IP, GTF2F2, PCSK6, PHF24, SAP18, PNOC, CYP11A1, IL36G, ME2, NEFM, STK4, CCNA1, PLA2G2F, KLK8, LILRA4, CBX2,
PPP1R15A, DOCK2, CASS4, AEN, TSLIG3A, CALCR, LILRA1, UNC93A, CDKN2A, PPP2CA, BAX, SIGMAR1, SLC17A3, TLR7, HSPA4, FRMPD1, TNFRSF17, CALR, PSMF1, ADGRE3, EXOSC5, HMHB1, FDXR, HNRNPAB, CNOT3,
TNFSF9, NOP16, SNTB1, NCLN, MYH8, TCHH, ACLY, EIF5A, IL36RN, LCE2B, STMN3, SLC15A3, PLAAT3, CCL27, KLK6, HSPA9, CAPN5, RTN2, BBOX1, CELF2, CDK5R2, RUNX1T1, ITPR2, PPP6R1, RAB3B,
FLRT3, HARS1, ACTN3, DDA1, HEYL, ADISSP, SLC24A2, CHRNG, ARPP21, ATP13A2, SCN10A, MYH3, STK17B, CD47, NR1H2, SRM, FOXP3, KCNAB2, WNT7A, SLC6A13, BIRC7, RAPGEF5, SPTBN1, OAS3, STX11,
TNNC1, PDCD5, CCDC198, NDUFAF5, ALLC, TNFRSF10D, CDC37, DDC, HEATR1, GAB2, SLC28A3, ANKRD27, SKA1, TBC1D9B, CBX4, MAG, PTGER3, TOLLIP, ANKRD53, TNFRSF10C, MLEC, CDSN, SERPINA1, SPIN1, IZUMO4,
SFTPD, ALAD, IARS1, SLC17A4, NECTIN1, ACAA2, CYP17A1, ACVRL1, TIMM23, CDC42EP4, SOS1, SNRPB, CAV3, TMEM53, OXTR, STARD13, RASGRP3, P2RX3, IL12RB1, MRPS12, EMX1, GCM1, RYR1, NTRK1, ACSM1,
LY86, MPZ, DSC1, ST6GAL1, CANX, GTF3C5, FFAR3, HSP90AB1, CLDN9, BLK, IL12A, CDC14A, FTO, TMEM259, P4HB, CCR3, RHO, FGF22, LIMK2, FARSA, TACR3, DPP4, SLC13A4, ST6GALNAC4, XRCC3,
CLTB, TEX13A, DYSF, FBXO2, LGALS4, ZNRF4, PPCDC, TNNI1, CSDC2, SLC17A1, PCYT1A, SLC17A6, AGPAT5, ADAM19, AGL, HSPA5, HSD3B2, CALY, KRT75, KRT12, TXNL4A, QPCTL, GABBR2, KRT2, PREP,
GRPEL1, MXD1, SLC17A9, NQO2, AP3D1

Decreased expression (200):
CBFA2T2, HGSNAT, DYNC1I1, SLC26A10P, PHF8, MRTFB, EYA1, PBX1, LOC155060, ZCCHC14, ZBTB14, MDK, PRAME, RCOR3, ZNF764, IRF2, CRTAP, KLRC3, NRN1, CEP290, PYGO1, EGLN1, ELSPBP1, SNX6, SSX1,
DLX5, ZNF767P, ACTR8, KRABD4, GALNT12, MAGEA8, SETD4, KLHL22, ICA1, PDGFC, AP3M2, TIMM17B, FAM114A1, ZNF248, METTL4, GOLGA8A, EDDM3A, UAP1, POM121L9P, DIP2C, KLF3-AS1, EXOC7, CTSB, MMP2, CXXC4,
ALG6, LUC7L, KIF18B, HIP1R, TCIRG1, MAP3K7, SLC35A1, NLRP1, GSDMB, IFT70A, TAF4, GFOD3P, ZNF518A, HOXD11, PIK3IP1, NUP107, STK32B, METTL9, ANGPTL2, EEF1AKMT3, TIA1, ACAN, GALNT11, HIF1A, ADAM22,
LMF1, ZNF467, BANP, ZBED5, KDM7A, APBA2, DDHD2, CROCCP3, GLOD4, EFS, KIF4A, NCAM1, TRMT5, KAT6A, NINL, TRIP13, SPAG11B, BTRC, VAMP4, AGO1, IFT56, RSPH14, CERK, MMP16, MKS1,
GNPDA1, LRCH3, BBOF1, FGD1, SLC38A6, TIMP4, FYN, CCDC88A, PYHIN1, COMT, TBP, NAA40, MCM9, PHOX2A, SLC25A36, MIOS, APP, BRS3, CROCCP2, PEX12, ING2, NFS1, POMZP3, ANKMY2, NAA11,
RPL34, MITF, NXF2, ARSB, ZNF532, ZNF84, NIPSNAP2, STAG3L4, LBH, ACACB, BMP1, NEK4, TRIM38, KAZALD1, CSGALNACT1, TXNRD3, KIF5C, GAD1, ZCCHC8, PPP1R8, ERI2, MR1, MYT1, ULK2, UPF3A,
ZNF266, CTDSP2, ELK3, TRPC1, GCNT2, KIF13A, KLHDC2, DYNLT1, DNALI1, TCF12, TMSB15A, STAMBP, IGFBP7, BBS10, PLOD2, ERCC3, ARMCX6, CDCA8, PAX9, HMGN2, CD2, ESPL1, USP21, THUMPD1, DPY19L2P2,
LRP1, CTSK, SLC24A1, KYNU, RAE1, AKAP7, PKDREJ, SATB1, ARGLU1, NUP50, NPAT, NAIP, GRIK2, RALGDS, TENT4A, PRKACB, ZDHHC4, CMPK1, BMP8A, MYH11, EPB41L5, ACP5, CDK1, ZNF672, OFD1

Set: BRD-K85357344
